CAMLG
Homo sapiens, Harmonizome dataset CM4AI KOLF21J CRISPRi Gene Perturbation Atlas

calcium modulating ligand. The immunosuppressant drug cyclosporin A blocks a calcium-dependent signal from the T-cell receptor (TCR) that normally leads to T-cell activation. When bound to cyclophilin B, cyclosporin A binds and inactivates the key signaling intermediate calcineurin. The protein encoded by this gene functions similarly to cyclosporin A, binding to cyclophilin B and acting downstream of the TCR and upstream of calcineurin by causing an influx of calcium. This integral membrane protein appears to be a new participant in the calcium signal transduction pathway, implicating cyclophilin B in calcium signaling, even in the absence of cyclosporin. [provided by RefSeq, Jul 2008] (NCBI Entrez Gene Database, 819)

Set type: gene perturbation
Association: gene-gene perturbation associations by differential expression of gene A following perturbation of gene B
Measurement: gene expression by RNA-seq

Increased expression (222):
IL36G, VCX2, ASB15, SERPINA10, OR52A5, SPINK7, CX3CL1, CD209, CD163, GLUD2, SELPLG, SRMS, CD6, ZNF98, SLC22A11, MS4A6E, NCBP2L, GPR4, GPR6, PLVAP, SIX2, FOLR1, PRODH2, GLYAT, MYBPC3,
LRRC10B, SMIM5, MAGED4, TCP11, SPINK13, LRRC61, PRDM13, SULT6B1, HMX1, C9orf152, GNAT3, RAPSN, RRAD, CLEC19A, SH2D6, PAX2, DMRTC1B, MUSK, SSTR3, TRIM77, TRPV6, ETV2, LIPT2-AS1, AVPR1B, HBG2,
RHCG, SPRR2F, FMOD, FAM220A, PDF, SMLR1, OR6F1, ROPN1B, PTH1R, DEFB108B, NHERF4, OOSP4A, CFAP97D2, H3C14, CIBAR2, ARMH2, DNAAF6, PLAAT4, SELP, TMPRSS3, PROX2, ADRB3, GDF10, ADGRG1, SCRT2,
PTP4A1, CIMAP2, PTPRC, GGT5, KLHL33, IL12RB1, SLAMF9, CFAP45, RASAL3, C10orf53, LY6K, UGT2B4, ARL14EPL, GATA3, GATA5, OR2L13, ACE2, TACR2, CD300LG, ACY3, PHACTR3, BRDT, MRGPRE, CNTF, ZNF541,
EFCAB3, RETNLB, OR2V2, CRYBB2, ZNF132, MORC1, ACKR1, MC5R, WDFY4, TRIM29, TOPAZ1, SLC40A1, CLEC7A, NOG, PTGIR, KAZALD1, OCM, ZC3H12D, PLA2G12B, B4GALNT1, SYNGR4, LHX5, LAMB4, MEPE, KLK6,
FAM135B, OR1M1, SLC32A1, WFDC1, GLT1D1, IFNL4, LYL1, KCNN4, HRCT1, ERP27, OR56B1, BANF2, SLC5A1, DHRS9, CTAG2, TMEM156, CD22, ALLC, CLEC2A, TMPRSS13, IRX5, SPINT4, TGM5, PPP1R3G, MAGEA12,
CCDC166, GCM2, RHAG, TRPM1, THEMIS, CACNG3, MAS1, GSTT2, PLB1, MRPL48, GLRB, INO80B, RBAK, MIOS, SMURF1, ATP5MF, JSRP1, IZUMO1, ZNF548, SMOX, PLPP2, SEC31A, CFAP126, CPED1, AZIN2,
OPRL1, RETREG1, ZNF823, SP6, MON2, KIF3A, FKBP10, SHC3, LIX1L, GUK1, SQLE, ZFP28, ANAPC16, OR2AT4, OTULINL, TMEM59L, RUSF1, PNPT1, APOB, SOST, TERB1, MORF4L2, PSORS1C2, DBI, PTPN4,
SESN3, PCDHGB4, RB1CC1, ZNF37A, GUCA1B, TMED4, MVP, CALCRL, KCNK15, SETD5, QSOX2, UBQLN1, SPATA1, TXNIP, COPG1, S100A2, ZNF43, DNTTIP2, DNAJC27, PHF3, SCN8A, PRR5L

Decreased expression (119):
SLC28A1, SPINK1, NIM1K, RNF112, BTNL9, CLRN1, HIC1, KLF2, ZNF575, TMEM132E, NANOS2, ABRA, ABCA13, LDHC, ALOX15B, SPX, MSANTD1, B3GNT8, SLC9C2, KCNT1, ERICH6, FCRLB, SEL1L2, CAMLG, SFTA2,
SMPD1, ADRA2A, TMEM255A, ITGAM, DNAAF8, APOBEC3H, IL40, TEX11, TMED5, ACTN4, NPIPB2, MYL9, GPC4, ETAA1, PROCR, MRPL24, PDE8B, TFAM, IGSF22, SMPDL3A, HTR1B, PCDH12, TTC14, SMOC1, RPL22L1,
ASCC3, COQ10B, GPR161, ZNF354B, SPCS2, ECSIT, CRK, ADCK5, EEF1E1, TMEM134, TTC17, SNX4, RHBDL2, PIM2, ASF1A, SACS, DUSP28, ARHGEF26, ZNF484, PELP1, LYPD6B, GGH, ARHGAP21, GPR137, TRIM62,
KRT8, EPN1, ELFN2, KIF1C-AS1, DDAH1, POLR2L, ABCB8, LCP2, DGCR2, MEIOB, HYAL2, PPP5C, LMO3, TBL1X, TPGS1, ATP6V1C2, OLIG1, MMP20, MYO18A, PSTPIP2, SEZ6L2, FZD5, TNFRSF10A, ANXA3, TNRC18,
SLC34A2, HSP90AA1, KANK1, C15orf40, ALDH16A1, MARK4, TPM1, MRPL36, APBB2, TMPO, PYM1, GPER1, KHDRBS1, OR56A1, CNOT9, TULP1, FASTKD4, CACNB3, TEAD4
